Organism: Homo sapiens
Source: BioGRID ORCS
Library: Avana (CRISPRn, knockout, Cas9)
Format: Pool, negative selection
Genes scored: 17670
Analysis: CERES
Hit criterion: Score.2 (FDR) < 0.05
Study: Meyers RM (2017), PMID 29083409

Hits (2012):
PSMA1, DYNLRB1, MASTL, EIF2S1, RAN, CHEK1, SNRPD1, PHF5A, UTP4, YARS1, PRPF19, TRMT112, PSMA6, PSMB3, CCT3, KPNB1, PSMD14, SMU1, POLR2E, RPL37, GINS2, WEE1, PAFAH1B1, CDC123, SNRNP200,
RABGGTB, SNRPB, PSMA2, PSMA4, POLR3A, POLR2B, NUDT21, LTO1, ATP6V1F, POLR2J, AURKB, SARS1, PDRG1, LSM2, VCP, PSMA3, NEDD8, POLR3H, LYRM4, RPL23, ARL2, RPLP2, ETF1, SF1, PPWD1,
ESPL1, MAK16, RPS20, INTS11, DBR1, ACTR1A, POLD3, PWP2, POLR1C, PSMA5, TOP2A, AIRIM, VPS25, POLR2I, SYS1, RRM2, XPO1, PSMD7, CIAO1, POLR2L, ATP6V0C, CDC16, SF3A1, SS18L2, UTP15,
ANKLE2, DTYMK, TBC1D3C, TRNT1, RBM14, CDC23, RPS29, CENPN, RPL18, UBTF, ANAPC11, CDK7, DDB1, CDK1, SNRPA1, ATP2A2, LRR1, HNRNPK, EEF2, LUC7L3, CARS1, MIS18A, EIF4A1, SNU13, PUF60,
RPL12, NARS1, RUVBL1, PRPF8, DDX55, AARS1, RPL5, WDR82, ATP6V1B2, POLR3B, ACTL6A, FARSB, RFC3, MTBP, RPL10A, GUK1, PFDN2, SNRNP25, KIF11, PELP1, NELFB, NSF, MCM5, CSNK2B, RPL8,
RBM22, RNGTT, CHAF1B, MMS22L, WDR18, RPS15A, CPSF1, BUD31, UBL5, PRPF31, INTS9, SBDS, BUB3, SF3B3, TARS1, IMP4, SRSF2, SNAPC1, PCNA, POLR1A, WBP11, PSMB2, SF3B4, DPAGT1, NIP7,
SF3A2, SAE1, CCT4, YJU2, TONSL, SNRPF, POLR2A, DDX54, SOD1, SEC13, PES1, ORC6, WDR43, RCC1, BUD23, RFC2, CDC45, BIRC5, GTF2A2, GGPS1, POLE, TXNL4A, FEN1, GPN1, NEDD1,
ALDOA, DHX37, RRP12, TIMM10, XAB2, RPL7, NAA50, TRAPPC1, PRELID1, SDE2, NOP58, TBL3, EIF1AD, KARS1, RPL38, WDR12, RPA1, RPS13, RPL27, U2AF1, TUT1, PRIM1, SMC2, MED8, RPS11,
POLR3F, ALG11, RRM1, NUF2, CDCA8, RNPC3, ZPR1, RAD21, RPS6, PRPF6, COPS3, SNAPC5, SNRPE, RPL19, ISCU, GINS1, HSPA9, DTL, SPC24, TUBG1, METTL16, EFTUD2, ERH, BANF1, CDC27,
DDX56, RPL11, PRPF38A, DDX49, SF3B5, CLNS1A, RPS9, SRBD1, COPB1, BRF2, SNW1, DCTN5, ECD, COPG1, HARS1, COPB2, LSM8, EIF3A, COPS5, CHMP6, PPP4C, ELOB, RPS16, LSM6, EXOSC8,
ACTR6, ATP1A1, RPLP0, MCM2, ISY1, PSMB4, DONSON, CPSF3, CCT2, URB1, CWC22, MMS19, ARIH1, NUP85, CAPZB, DHX15, POLR3K, PSMC3, RSL24D1, TRAPPC3, PSMD4, RPL14, UBE2N, RANGAP1, PSMB5,
COPA, PRMT1, DYNC1I2, MED30, GAPDH, SSU72, CPSF4, RPA3, SEH1L, SPCS3, MCM4, WDR55, DDX10, TIMELESS, POP5, MTREX, FAU, PHB1, GINS4, SRSF3, TXN, RPL3, POLR1B, CDC5L, SF3B1,
DHX8, NCAPG, NOL10, RAE1, ELP3, PRC1, WDR75, CDC20, WDR74, NHLRC2, ABCE1, VARS1, QARS1, COPS6, TUBB, RABGGTA, RPL9, USP36, PSMG4, DUT, TSR1, RFC5, CLP1, CSE1L, SRP54,
TUBGCP2, TINF2, LONP1, ZMAT2, SNRPD2, SMC3, KIF18A, UBE2M, MCM7, HNRNPH1, PDCD2, DNAJC17, OSGEP, RPL37A, KRR1, POLE2, CIAO2B, MTOR, MYC, CHD4, INTS1, TOP3A, NFS1, NMD3, RPP21,
ELP5, PAK1IP1, RPS17, RPL31, PPAN, NOP2, WDR77, MAD2L2, RPL17, RPL24, FBL, ECT2, THOC5, RAD9A, RUVBL2, SSRP1, KDM8, CDIPT, CKAP5, HYOU1, INTS3, RPL18A, SLC39A7, ZNF830, SEC61A1,
SNRPB2, LSM7, HAUS1, EIF3E, CRNKL1, RPL4, TTC27, THOC7, GTF2B, CRCP, PSMA7, ANAPC4, RACGAP1, RBBP6, BUB1B, TMA16, EIF4A3, HAUS5, RTF2, EIF3CL, SGO1, RPS19, INTS6, CCT8, NOC3L,
ATP6V0B, NCBP2, MCM6, CHMP2A, TRAPPC4, CIAO3, POLR2D, TRAPPC11, PKMYT1, DYNC1H1, POLR1H, ARMC7, TRIAP1, NUTF2, ELP6, EIF3I, ATP6V1A, RACK1, PHB2, RPS24, SNRPG, INCENP, CFAP298, DARS1, WDHD1,
COPZ1, HDAC3, EIF5, PPP1R10, RSL1D1, USP5, METTL14, YKT6, PRMT5, GPN2, RBM8A, SPOUT1, PLK1, NUP93, CDC6, TBC1D3H, TBCD, PGS1, ANAPC2, FOXD4, IPO11, MAD2L1, XRN2, XRCC6, NUP43,
PDCD11, TRAIP, POLR2G, SNRNP35, SART3, TPX2, DCTN6, SRSF7, PSMD1, MED11, PRPF40A, ATP6V1G1, SMNDC1, PSMC5, RPL13, CTCF, HINFP, TSEN54, NOC4L, TOE1, CENPK, DPH3, PSMB6, TCP1, RPAIN,
SAP30BP, POLR2K, GPN3, PCBP1, RPP30, KIF23, HSPD1, ALG2, WDR73, SNRNP27, PSMD6, POLR2F, TAF1C, SPRTN, KIN, RPS23, SACM1L, RPF2, U2AF2, SUPT6H, RPS27A, VRK1, LSM5, RPL27A, NUP133,
EPRS1, RBM25, DHX33, SKP2, PSMB7, CDK9, GTPBP4, CENPW, PMPCA, PPP1R7, NPLOC4, CDC42, MARS2, NIFK, ILF3, NAT10, WDR7, NACA, NOP10, PCID2, POLD1, RPL23A, SNAPC2, IARS1, PPP1R12A,
ROMO1, EIF3D, UTP20, MARS1, CNIH4, MIS12, PKM, PRKRA, RPS3, DSN1, DHDDS, TAF6, PABPC1, EIF2B2, HNRNPC, BMS1, LETM1, PMPCB, CDK2, ANAPC1, SON, TRRAP, RPL32, SFPQ, EIF3B,
RRS1, TOMM22, CDT1, SBNO1, NOP56, SNRPD3, SRSF1, HSCB, EEF1G, ZMAT5, TANGO6, WARS1, SMC6, YEATS4, IMP3, SPC25, EXOSC6, RAD51, RPS28, SUPT16H, RPTOR, YARS2, CTDP1, ACTR10, PPIL4,
CCNA2, CLTC, PFDN6, RPL26, VHL, SNRPC, RPS7, XRN1, XRCC5, IARS2, NSA2, WDR1, SRP14, PLRG1, HNRNPM, CENATAC, EIF2B3, MFAP1, TNPO3, ZCRB1, WDR3, BYSL, CSTF3, DNAJA3, GMPPB,
OIP5, GEMIN6, MDN1, HSPE1, AURKA, ZNHIT2, FAM25G, NOL9, RPAP1, VMA22, SMG6, PRPF38B, RTCB, PSMC6, BRIX1, COPS8, VPS41, SEC61G, NAE1, WDR5, PREB, NDC80, EIF2B1, PAM16, PGAM1,
LSM3, TBCB, CHMP4B, FDXR, SNF8, EXOSC4, RPN1, CTR9, SRSF11, AFG2B, GPS1, RRP1, CDC73, INTS5, PPP2R1A, SLU7, TUBGCP4, AHCTF1, MED4, HEATR1, CHCHD4, CDC7, INTS4, NUP160, POLR2C,
EIF3G, CSTF1, CNOT3, TEN1, DDX42, DDX18, MRTO4, CHTF8, SYMPK, H3C15, ARCN1, VPS18, SKIC8, PMF1, EXOSC2, BRF1, GEMIN5, CEBPZ, NOL12, EEF1A1, UQCRH, DNM2, TMEM258, CCT6A, YPEL5,
NSMCE1, GTF3A, ILF2, NCBP1, KAT8, PSMD3, TARS2, TMED2, RNF8, DAD1, RBM48, CHMP3, POLR3C, NLE1, BRAT1, NOP9, ALG1, UBE2I, PSMD13, TOP1, TAF2, PSMD2, ARFRP1, RBM19, SLC7A6OS,
THAP1, SF3B6, CMTR1, MYH9, INTS7, XRCC3, LTV1, CDC37, ZBTB11, SMG1, NRDE2, GRB2, SAP18, UBR4, DCTN2, FARSA, DNAJC11, FCF1, EXOSC5, CIAPIN1, CTNNBL1, MED17, RPS8, DDX47, UBA3,
NOP16, RAC1, UTP18, SRP72, TXNRD1, NCAPH, SRRM1, TTI1, CRKL, MCM3, ELAC2, SNAPC3, MYBBP1A, PCF11, TRMT5, VPS28, RPS18, COPS4, DMAP1, ZBTB35, SNAPC4, BANP, DR1, EIF4E, ESF1,
MIS18BP1, PPA1, POLA2, LSM4, POLR3E, POLR2H, PIK3C3, CHAF1A, MEPCE, HAUS4, VEZT, TXNL4B, DDX20, NAPA, PTPMT1, GET1, RPLP1, ELP1, URM1, RRN3, TERF2, RPS15, EIF5A, HSPE1-MOB4, CCT5,
TAMM41, HSPA5, SF3B2, TSPYL5, ALG14, ACTR8, NDOR1, NVL, ELP2, CCNK, SKP1, DDOST, KANSL3, GARS1, NUP205, UTP3, STX5, CPSF2, TIMM9, INTS2, MCM3AP, PPIE, NHP2, USPL1, EP400,
PPARGC1B, AK6, EIF2B4, TARDBP, RPS2, PTPN23, MED6, NUS1, EMC7, PSMD11, GTF2H4, ALYREF, NAA15, GOSR2, CDCA5, RPP14, MLST8, NRF1, RPS25, VARS2, SASS6, MRPL12, DNAAF10, RPAP2, MED22,
NPAT, EBNA1BP2, RPL15, GGTLC2, JAZF1, SNUPN, PPP1R2, PLK4, PAXBP1, RBM39, IPO13, SF3A3, GNL2, EXOSC10, PPP1R8, POTEG, POLR1E, DDX41, RPL7A, SKA3, INTS14, ANAPC15, TRAPPC5, VPS33A, SRP68,
KCMF1, RPS12, UBA2, SMN2, NUP98, GTF2E1, GINS3, RPS14, H2BC13, WDR70, DDX51, COG3, TBCC, ADAR, TRAPPC8, RBMXL1, ATP6V1C1, MRPL21, POLD2, TOMM20, POLR1F, NXF1, SETD1A, PSMC2, NOB1,
RAD17, PTK2, ORC5, TTK, TBCA, RBBP5, H2BC11, THG1L, ATR, GTF2E2, SUPV3L1, U2SURP, KAT5, SCD, TUBGCP3, WDR33, BORA, ACTR2, MRE11, DIS3, HNRNPU, MRPL33, SRFBP1, UPF1, HSD17B12,
NUBP2, GTF2H2C, NOL6, SNRNP70, PRPF3, TSG101, CKS1B, CD2BP2, MNAT1, ZC3H8, MED18, RFT1, INTS15, EIF6, GTF3C6, SRCAP, ANAPC5, ST20-MTHFS, VPS51, IPO7, ESS2, PABPN1, DYNLL1, MVK, PSMF1,
LSM11, RARS1, DDX11, DDX24, GRPEL1, NELFCD, EXOC1, SSB, TUBA1B, KTI12, RMP64, NOL11, LSG1, NUP88, UTP23, JMJD6, MPHOSPH10, EIF3F, TPRKB, BCL2L1, FNTB, SYF2, CHMP7, PWP1, INTS8,
AQR, PSMG3, HAUS3, RNMT, AGAP6, PSMC1, GBF1, ZNF207, DDX59, DDX6, NAA20, SCAP, ORC4, URI1, EMC3, PI4KA, TAF5, SRF, IPO9, ANAPC13, GFM1, PSMC4, EFL1, CHGA, RPS3A,
MAEA, RBBP8, RBM28, CENPA, RIOK2, VMA12, XPO5, RICTOR, ANKRD20A2P, MBTPS1, RPL36, NCAPD2, HAUS6, NOP14, CTC1, GNB1L, RAD51C, GFER, PSMD12, NCAPG2, CTU2, CCNH, VPS16, HOXD13, SHQ1,
VMP1, ATF4, RPL35, DHPS, MRPL39, EARS2, SENP6, GRWD1, ACTR5, EXOSC7, MRPS21, USP39, TPT1, OR5K2, NSMCE2, AFG3L2, SMC5, H2BC4, TICRR, SNIP1, GTF2H3, RFC4, ENO1, BRD4, CTDNEP1,
SRSF10, PRELID3B, BOP1, PRPF4, IK, SART1, RCL1, VPS13D, RPL35A, NUBP1, VIRMA, THOC1, GTF3C2, NUP107, LARS1, GSPT1, EAF1, DDX23, SCFD1, SPDL1, CHORDC1, RPA2, BUB1, MRPL38, NELFA,
SIN3A, RGPD6, PSMB1, RHEB, SMC4, GTF2H1, UBE2H, UTP6, SAMM50, TAF7, RAD51D, ATP6V1E1, SPCS2, HNRNPL, ACIN1, LRRC37A3, NCAPH2, SEPSECS, GET3, ERCC3, GEMIN4, FTSJ3, EXOSC9, PTPN11, RPL7L1,
CHERP, ORC3, WDR26, MAGOH, TIMM13, AARS2, EPN3, TERF1, NUCLEOLIN, E2F3, H2BC14, HECTD1, EXOSC1, STRAP, UPF2, COASY, INTS12, HJURP, KRABD5, DCTN3, RPP40, TOMM40, AP2M1, MRPL53, METTL1,
TPI1, RPE, NUP54, STN1, COPS2, DHX36, ACLY, INTS13, NBAS, TUBA1C, USP37, YAE1, SLC35B1, CDC40, MOCS3, ZSCAN20, RIC1, POP1, STRN, CRLS1, HMGCS1, MRPL10, PPP1CB, AP2S1, ADAT2,
CUL2, EXOC3, CFDP1, ZNF559, MED26, RBBP4, RPL30, CFAP20, PAF1, ZC3H18, CEP131, GJA3, DDX39B, DCLRE1B, OXSM, MCRS1, BUD13, XRCC2, HMGN2, UNC50, RNPS1, TP53RK, NSL1, LARS2, PPP1CA,
ZFC3H1, FNBP4, MRPL45, RPS21, ZNF511, EIF3M, CSNK1A1, EIF4G1, PCBP2, PYROXD1, AASDHPPT, MRPL57, SRSF6, TSEN2, CACTIN, ABCF1, ETFB, MED21, HIRA, ATRIP, TIPIN, PGD, PYM1, TAF8, COPE,
AFG2A, BARD1, MRPL43, RPL34, TELO2, MRPS23, TSEN34, PFDN1, UBC, HARS2, SDAD1, NSMCE3, WDR4, WWTR1, EIF3H, PNPT1, RPL6, CMPK1, PPP6C, POLR3D, NCAPD3, RPL17-C18orf32, SFSWAP, COG1, E4F1,
CENPT, MTPAP, USP1, NGDN, GTF2H2, ARGLU1, H2AC20, CCDC59, C1D, DDX19A, GNL3, NAA25, RPS19BP1, MRPL15, SUPT5H, EIF2B5, THOC3, WDR24, OR1J1, UFD1, TOPBP1, DHX16, GALP, SRP19, ZNF335,
MED20, EEF2KMT, DCTN1, H2BC6, SLC39A10, RANBP2, TRMT6, TCOF1, PRKAR1A, PFDN5, YBX1, ZNHIT3, ORC1, RPP38, TUBGCP5, URB2, METTL3, GOLGA6A, HSPA13, FARS2, LSM10, SUMO2, CCDC174, NOPCHAP1, SRRM2,
CHCHD1, YEATS2, CIRSR, RNF40, SNRNP40, KCTD10, CUL1, ARPC3, ATXN10, CCAR1, DOHH, PSME1, CWC27, GTF3C4, EIF4B, PNN, TFIP11, CENPE, STX18, ATP6V1D, RTRAF, UTP11, OR4F4, TAF1A, FERMT2,
RPF1, SEM1, RMI1, GTF3C3, CEP43, YTHDC1, PNKP, PDAP1, MAT2A, CWC25, USP8, H2AC6, EEFSEC, RNF4, UBAP1, GTF2A1, NOC2L, TPR, PPP2R3C, RPL36AL, DSCC1, HAUS2, ZNG1B, TAF1B, ERCC2,
LAMTOR3, ATP6V0D1, TTF2, QRSL1, GAK, FMC1-LUC7L2, RBM17, YJU2B, CENPS, EIF5B, INO80B, PPIL2, LEMD2, ATP6V1H, H2AC12, UFM1, BCLAF1, SRP9, NELFE, TMED7, RPAP3, AQP7, PDCL3, MRPL14, DDX17,
RIOK1, BRCA1, GTF3C1, HLA-C, MRPL49, BNIP1, CHMP5, DNM1L, NUP155, ACTB, DHX9, AGAP5, NBPF3, CUL3, MVD, MCMBP, CAND1, TAF1D, UTP25, PRORP, DRAP1, C9orf78, TMED8, LAMTOR1, HUS1,
TICAM2, RPL28, USP7, POLRMT, C19orf53, UROD, EWSR1, ADAT3, SMG5, METAP1, WSCD2, OTOP1, NKAPD1, ARRB1, SMCHD1, RPN2, LAMTOR4, GTF2F2, H2AC13, MRPL34, LAMTOR2, IFITM3, CCT7, HYPK, CTU1,
DDX21, SPDYE1, NBEAL1, AATF, NOTCH2NLA, CBX1, NOL7, KRI1, PLA2G10, UBE2D3, ZW10, NPEPPS, UBA5, CCDC86, PPIAL4G, KRTAP4-2, CNN2, POGZ, SMARCB1, ZNHIT6, CCNB1, NFYB, FBXO5, TMCO6, TLN1,
H2BC15, BRCA2, YRDC, TUBA1A, H2AC4, NUP153, SRRT, PLEKHG3, SUPT3H, WAC, VPS72, UNC45A, HNRNPF, PSTK, TAF10, HNRNPA1, EXOSC3, C3orf38, DNAJC8, PRDM10, CHTF18, PISD, ARPC4, SDC1, TTC1,
NOLC1, DCTN4, H2AX, SARS2, INS, MRPL28, ARF4, PPAN-P2RY11, TPP2, ZFP90, SRPRB, SURF6, AKIRIN2, DDTL, FIP1L1, TEX10, RTTN, GTF3C5, ZNF254, INO80, TNPO1, WDR25, PSMG1, METAP2, WDR48,
SNRNP48, FAM86B1, RBX1, FAF2, HAUS8, MTG2, DNLZ, RRP7A, NUP214, NAA35, TFB2M, MRPL13, RRP15, PPY, LRRC37B, ASB4, MED9, ATMIN, MRPS35, ZBTB17, PHAX, NUCB1, ZCCHC9, HAMP, GSTT2B,
PFDN4, UBA52, DNTTIP2, MRPL4, OSTC, SEC61B, EXOC4, MIOS, NUP35, TNNT2, NPB, GABPB1, RBAK-RBAKDN, PSMG2, TEFM, MYO1H, MRPL35, IYD, RPS5, MED31, TEAD3, MRPL16, VPS52, PDE4DIP, MRPS6,
ZNHIT1, EXOC5, FAM32A, ZNFX1, PC, DICER1, ALG1L1P, MED7, TBC1D3B, PIK3R4, CINP, MRPS27, H3C11, NFYC, RTEL1, PSMD8, FXN, POLE3, RPRD1B, TMED10, ELOC, MCL1, ARID3A, MRPS14, LINC03040,
SURF4, TIMM29, MED28, TFDP1, ANAPC10, ELL, MCM10, C1QTNF4, RNF14, CHLSN, TGS1, EXOC7, RPL13A, BDP1, TRMT61A, LENG8, DENR, TUBGCP6, ACACA, COG2, SYT1, ITGB7, TEDC1, RUMY2, CYCS,
RTF1, USP18, SET, OR1D2, MPHOSPH6, MRPS16, WBP1, DIMT1, NSRP1, PPIH, NRBP1, CPSF6, DDX52, TOR2A, EMC1, SUGT1, PARS2, TRA2B, MRPS7, OR7D4, BTF3L4, MZT1, H1-4, CORO7-PAM16, DSCR4,
ANKRD49, PNO1, NUDC, POMP, CDK11A, SLC39A5, ING3, TFRC, GABPA, SERBP1, TCERG1, TIMCC, LURAP1L, DYRK1A, H2BC3, CENPC, RSRC2, SARNP, PPP1R11, RPS10, TACC3, H2BC10, PRPF18, NOS1AP, NDE1,
SLC25A26, FNTA, OR1E2, BTF3, LCE1C, TADA2A, BCCIP, ZNF74, PDPK1, ACTR3, TSFM, WDR83, DIDO1, TIMM44, NFATC2IP, SCAF1, RAD1, NUP50, RINT1, FLCN, TTC4, TBL1XR1, PELO, PRKRIP1, EIF1,
MRPS24, CYFIP1, LRPPRC, PCYT1A, H2AZ1, NUP62, H2AC7, NOM1, AAMP, BTAF1, BAP1, PTBP1, MRPL20, MRPL27, PPP4R2, PNISR, UBE2L3, NPM3, GTF2F1, PTCD3, RRP9, COG8, KANSL1, THAP11, CAP1,
CMKLR1, GLRX3, POLG2, CCDC144A, POLE4, WDR36, PRODH, POP7, RPSA, PPIA, DEK, GLRX5, TUBB8, 729574, NOL8, KNL1, TWNK, TGFB1I1, OR2T3, PPP1R15B, DLG1, ATP5MF, HSPA14, FOXK1, TIMM23,
ZNF382, KLC2, C19orf25, CLDND1, MRPS26, CDC26, NEMF, LSP1, CHMP1A, KIF20A, KRT18, SYVN1, KRT10, NPIPA1, SGSM2, H3-3A, BHMT2, POLG, PPRC1, MRGBP, NAF1, NOP53, TKT, ITGB5, TTI2,
NUMBL, CASC3, RFC1, CENPL, PRRC2A, KRTAP5-7, LIN9, TSLIG1, KDM2A, PDCD6, DOLK, CENPH, AIDA, VPS39, ATL2, GEMIN7, TBCE, NDUFAB1, NUDCD3, NUDT4, FKBP3, OPA1, OR8D1, OR51E1, XRCC1,
EIF4G2, ABT1, MRPL41, THOC6, JTB, IFT70A, FANCM, WDR46, RNF20, ACTR1B, DDX1, EDC4, RARS2, UBALD1, MRPS22, SEPHS2, PALB2, EXOC8, RAB18, MPPED2, FDPS, OR7A10, PTTG1, YY1, MRPS12,
ZBTB4, SUGP1, LIN54, MRPL23, GAR1, SEC63, EXOC2, MRPS10, SCRT1, ANLN, NPM1, ELP4, RFFL, DHX38, MED27, LGALS9B, PPIL1, MYADM, TMX2, GET4, DDX27, CDAN1, STAT5A, ICE1, CACNB3,
SLBP, MRPL22, FDX2, ANKRD11, MRPS34, MAPKAP1, FGF10, MYBL2, MRPL55, SUPT4H1, ZNF492, MINDY2, TFAM, CRACD, TSLIG3B, MSTO1, BRD2, KIF14, NBPF11, VPS54, PTPA, OR2M3, TMEM82, RPS27, MRPL19,
H2AC14, SLC7A8, COMT, FAHD2B, MRPL44, GOLGA8K, EMC2, PDCD7, ANKS6, RARRES2, SEC62, SNRPA, UBE2C, STIL, EIF2S2, IFITM2, ARMC5, RAD54L2, NASP, TTC14, WTAP, SPDYE2, MRPS18A, COG4, MOG,
CLSPN, CAMLG, UBE3D, PSD4, SSBP1, MXRA7, RCC1L, NSUN4, RGPD2, DDRGK1, CENPS-CORT, MRPL51, GSDMA, MKNK1, FSAF1, SLC9B1, CPOX, SOCS3, SLC25A10, HOXB13, H2BC17, AIFM3, BCAS2, MAPK14, CFL1,
RGPD4, H2AC8, ZNF442, CCDC9, GLE1, CSF2, TMEM184A, H3C13, WDR59, KLF7, MRPS11, C12orf76, GPR17, ST20, CFLAR, GEMIN2, KRTAP9-4, PPP1R14B, DNAJB6, UBE2G2, GPAT2, GPX5, KLHL11, CRIPTO, GLMN,
ABCG1, TUBB3, OST4, CENPX, GPX4, PAK2, ZNF692, OLFML3, HECTD2, HBM, RNF123, LOC7795, DPY19L2, TNFAIP2, CTBP2, SOD2, SEC16A, NFRKB, UFL1, CHCHD5, ANKRD36, RBM42, ZFP69B, PDCL, MRPL17,
HGS, CDC25B, ACHE, KIF20B, SRPRA, GOLGA6L6, DCAF4, CLCC1, PABPN1L, PTCD1, STARD7, RAD52, NCOA4, RANBP3, MRPS5, SSBP3, RBM33, RPL29, TIMM22, DEF8, TBC1D28, RHOQ, DNAJC9, EDAR, LSM12,
UFSP2, RNF5, TRMT10C, ISG20L2, COG7, ZNF317, MRPL47, NUMA1, GP1BB, CXCL14, HS3ST6, GPR61, KPNA6, REV3L, CWF19L2, TP53I3, CIAO2A, HEXIM1, POLR1G, ERVW-1, BET1, ADSL, EIF1B, ODR4, POU5F1B,
MRPS18B, ZNG1E, SLC25A28, POT1, RAC3, H2BC7, TADA3, INTS10, SRMS, VPS37A, SLC4A5, OSBP, PPM1E, RPL41, EEF1B2, EPOP, ICE2, DDX19B, ALG10, FOXD4L6, NR2C2AP, NFKBIE, DAP3, EAPP, ILK,
ITGAV, KPNA2, KATNB1, LIN52, C20orf144, KRTAP10-9, RPL22L1, EPC2, PFN1, KLF16, YPEL3, EIF5AL1, SLC38A7, SPTSSA, DDX5, CNOT1, ALX3, C22orf46P, GLTPD2, COL11A2, RNF168, DCAF15, COG6, H2BC18, HMGCR,
OR10Z1, SGPP1, TDP2, KIFC2, ADRM1, CCDC137, MRPL18, FOXL2, POP4, PPP1CC, ZNF407, CCP110

Screen: Cell-essential genes in KALS-1
To identify gene hits at an FDR < 0.05, ORCS estimated FDRs for the CERES Avana dataset using customized gold-standard positive and negative sets of genes. The custom positive set included genes essential in at least 90% of cell lines in both the CERES Avana dataset (PMID:29083409) and the 10 lines included in Bertomeu et al. (PMID:29038160). The custom negative set included genes essential in zero cell lines from one of the two datasets and in <=10% of the other dataset.
Cells: KALS-1 (Glioblastoma Cell Line)
Setup: Timecourse, 21 Days
Phenotype: cell proliferation
